Organism: Mus musculus
Source: LncRNA2Target, expression changes after lncRNA knockdown or overexpression

Genes that go up (16):
1810027L02Rik, 5830469G19Rik, Acsf2, AI256396, Aif1, Antxrl, BC034090, Ctrc, Kng1, Msantd1, Myod1, Ocstamp, Or9s27, Pcp4, Rassf4, Rnf183

Genes that go down (6):
Rbis, E130202H07Rik, Bub3, Uchl1, Eps15, Olfm1

Experiment: linc1611 experiment 164
